Organism: Homo sapiens
Source: Enrichr library LINCS L1000 Chem Pert
Set type: genes differentially expressed after treatment with a drug or compound
Resource: https://clue.io/

Up-regulated or higher (82):
IGF1R, NPAS2, TG, TOR1AIP1, DDX28, HUS1, FBXO24, ERG28, WSB1, KCNJ12, IFNGR1, GSAP, CALD1, GNAT1, PIP4K2A, TCP10L, LHCGR, PPFIBP2, ARID4B, HESX1, KDM4A, NPTN, GGT1, HFE, STUB1,
EHD2, NOP14-AS1, ASPN, CNPPD1, PIP, HUNK, TAF6, PKLR, AP2S1, CEBPZ, IGKC, CLN3, INO80B, FOXC2, DGCR6L, CCP110, LEPR, NPY, ARF6, ACO2, PRDM5, HSPA1L, YIPF1, SLC25A46, EPS15,
CCKAR, BBIP1, LIG3, WSB2, MPP3, FRZB, NEU2, EDEM1, TMEM161A, ANAPC5, NPEPL1, EDA2R, DNAAF2, RREB1, PRPF4, WNT7A, ASB4, TATDN2, FFAR2, ZKSCAN5, REEP4, PIGF, HEXB, DNM1L, PPIA,
TAOK2, NPRL3, TM4SF1, IDH3B, LMO4, CASC3, ITCH

Down-regulated or lower (61):
ESS2, BCAT2, ADAT1, BEND5, ADGRB3, PIGB, CRYBB1, BLCAP, SPP1, AIMP2, GUK1, CCL5, MAMLD1, ATP9A, CDKN1A, DNAJC4, HCG4, RETREG2, ETV5, ADM, SASH3, ARMH3, B4GALT3, DAXX, ECEL1,
CALR, BAHD1, QTMAN, WDR83OS, ATP6V1D, GRB14, LRRC15, ESRRA, KIFBP, CYP1A1, CARTPT, CTSD, ST6GALNAC2, AMZ2, ZNF148, ERG, TNFRSF4, FAM149B1, ARNT2, KAZALD1, CDK10, SLC25A16, PSMA7, HIKESHI, DENR,
ZSWIM1, GHRHR, CALML5, BID, NALF2, KAZN, FGFR3, SKP1, PRKCQ, CDC25A, BTC

Gene list: CPC014 A549 24H-d3943-10.0
